# LJP007 HEPG2 24H-OTSSP167-0.12

Organism: Homo sapiens
Source: Enrichr library LINCS L1000 Chem Pert
Set type: genes differentially expressed after treatment with a drug or compound
Resource: https://clue.io/

Up-regulated or higher (72):
- ABCC4 (ATP binding cassette subfamily C member 4 (PEL blood group))
- ADGRE5 (adhesion G protein-coupled receptor E5)
- ALDH1A2 (aldehyde dehydrogenase 1 family member A2)
- ALDH5A1 (aldehyde dehydrogenase 5 family member A1)
- ANXA1 (annexin A1)
- APLP2 (amyloid beta precursor like protein 2)
- AQP1 (aquaporin 1 (Colton blood group))
- BLNK (B cell linker)
- BSCL2 (BSCL2 lipid droplet biogenesis associated, seipin)
- CHI3L1 (chitinase 3 like 1)
- CLDN10 (claudin 10)
- COL2A1 (collagen type II alpha 1 chain)
- CP (ceruloplasmin)
- CREG1 (cellular repressor of E1A stimulated genes 1)
- CRISP3 (cysteine rich secretory protein 3)
- CTSD (cathepsin D)
- CTSW (cathepsin W)
- DUSP10 (dual specificity phosphatase 10)
- EGFL6 (EGF like domain multiple 6)
- EGR2 (early growth response 2)
- ELF1 (E74 like ETS transcription factor 1)
- ENPEP (glutamyl aminopeptidase)
- FBP1 (fructose-bisphosphatase 1)
- FCER1G (Fc epsilon receptor Ig)
- FGR (FGR proto-oncogene, Src family tyrosine kinase)
- FOLR1 (folate receptor alpha)
- G0S2 (G0/G1 switch 2)
- GALNT12 (polypeptide N-acetylgalactosaminyltransferase 12)
- GPR183 (G protein-coupled receptor 183)
- GSTP1 (glutathione S-transferase pi 1)
- HCAR3 (hydroxycarboxylic acid receptor 3)
- HLA-DMA (major histocompatibility complex, class II, DM alpha)
- HTATIP2 (HIV-1 Tat interactive protein 2)
- IFI30 (IFI30 lysosomal thiol reductase)
- IGFBP2 (insulin like growth factor binding protein 2)
- IL1RN (interleukin 1 receptor antagonist)
- IL2RG (interleukin 2 receptor subunit gamma)
- ITGBL1 (integrin subunit beta like 1)
- LDHB (lactate dehydrogenase B)
- MAGEB2 (MAGE family member B2)
- MDFIC (MyoD family inhibitor domain containing)
- MDM2 (MDM2 proto-oncogene)
- MEIS1 (Meis homeobox 1)
- MFAP3L (microfibril associated protein 3 like)
- MMP19 (matrix metallopeptidase 19)
- MSN (moesin)
- MSX1 (msh homeobox 1)
- MTA1 (metastasis associated 1)
- MYBL1 (MYB proto-oncogene like 1)
- MYO6 (myosin VI)
- NOS3 (nitric oxide synthase 3)
- NTS (neurotensin)
- PLBD1 (phospholipase B domain containing 1)
- PLS1 (plastin 1)
- POSTN (periostin)
- PROS1 (protein S)
- PTN (pleiotrophin)
- RFX5 (regulatory factor X5)
- RUBCNL (rubicon like autophagy enhancer)
- RUNX3 (RUNX family transcription factor 3)
- SCD5 (stearoyl-CoA desaturase 5)
- SCG2 (secretogranin II)
- SCPEP1 (serine carboxypeptidase 1)
- SEL1L3 (SEL1L family member 3)
- SH3YL1 (SH3 and SYLF domain containing 1)
- SLC3A1 (solute carrier family 3 member 1)
- SLC67A1 (solute carrier family 67 member 1)
- STC1 (stanniocalcin 1)
- SYNE2 (spectrin repeat containing nuclear envelope protein 2)
- TNFAIP2 (TNF alpha induced protein 2)
- TRIM38 (tripartite motif containing 38)
- TYROBP (transmembrane immune signaling adaptor TYROBP)

Down-regulated or lower (56):
- HMGCS1 (3-hydroxy-3-methylglutaryl-CoA synthase 1)
- TYMS (thymidylate synthetase)
- DDX3Y (DEAD-box helicase 3 Y-linked)
- RHOBTB3 (Rho related BTB domain containing 3)
- TUBD1 (tubulin delta 1)
- ARPP19 (cAMP regulated phosphoprotein 19)
- ANXA3 (annexin A3)
- PRNP (prion protein (Kanno blood group))
- PLK1 (polo like kinase 1)
- DNAJA1 (DnaJ heat shock protein family (Hsp40) member A1)
- RAB22A (RAB22A, member RAS oncogene family)
- HEATR1 (HEAT repeat containing 1)
- RAE1 (ribonucleic acid export 1)
- H2BC8 (H2B clustered histone 8)
- MAN1A1 (mannosidase alpha class 1A member 1)
- TAGLN (transgelin)
- TNIP1 (TNFAIP3 interacting protein 1)
- H2AZ1 (H2A.Z variant histone 1)
- PPP3CA (protein phosphatase 3 catalytic subunit alpha)
- MKNK2 (MAPK interacting serine/threonine kinase 2)
- TLE1 (TLE family member 1, transcriptional corepressor)
- IVNS1ABP (influenza virus NS1A binding protein)
- PCLAF (PCNA clamp associated factor)
- EIF1AY (eukaryotic translation initiation factor 1A Y-linked)
- CLTC (clathrin heavy chain)
- IDI1 (isopentenyl-diphosphate delta isomerase 1)
- PLP1 (proteolipid protein 1)
- PNP (purine nucleoside phosphorylase)
- SCD (stearoyl-CoA desaturase)
- GRWD1 (glutamate rich WD repeat containing 1)
- TXLNA (taxilin alpha)
- PCNA (proliferating cell nuclear antigen)
- TGFBR2 (transforming growth factor beta receptor 2)
- HMOX1 (heme oxygenase 1)
- YWHAE (tyrosine 3-monooxygenase/tryptophan 5-monooxygenase activation protein epsilon)
- CCNA2 (cyclin A2)
- INPP4B (inositol polyphosphate-4-phosphatase type II B)
- RASSF2 (Ras association domain family member 2)
- IGFBP4 (insulin like growth factor binding protein 4)
- KLK11 (kallikrein related peptidase 11)
- TIMP3 (TIMP metallopeptidase inhibitor 3)
- MSMO1 (methylsterol monooxygenase 1)
- HOPX (HOP homeobox)
- TUBB3 (tubulin beta 3 class III)
- MARCKS (myristoylated alanine rich protein kinase C substrate)
- CRK (CRK proto-oncogene, adaptor protein)
- CD59 (CD59 molecule (CD59 blood group))
- CD24 (CD24 molecule)
- TCN1 (transcobalamin 1)
- CPA3 (carboxypeptidase A3)
- PLPP3 (phospholipid phosphatase 3)
- MARCKSL1 (MARCKS like 1)
- XBP1 (X-box binding protein 1)
- GINS2 (GINS complex subunit 2)
- NOP56 (NOP56 ribonucleoprotein)
- PSMG1 (proteasome assembly chaperone 1)
